Organism: Homo sapiens
Source: Enrichr library FANTOM6 lncRNA KD DEGs
Set type: genes differentially expressed after knockdown, knockout, mutation or overexpression of the named gene
Resource: https://fantom.gsc.riken.jp/6/

Up-regulated or higher (867):
THBS3, RRAGB, BET1L, PPP1R14B-AS1, GPNMB, WHRN, IGFBP5, RPS2P7, POFUT2, IRF2BP2, GAL3ST4, CYP1B1, GLDN, SV2A, RNASEL, UNC93B1, CBLN3, TOB2, FST, KLC4, NQO1, CHPF, FTH1, ADGRG1, HSPB2,
SPRY1, ATP6AP1, SERPINE2, MAF, TSKU, TMEM255B, GALNT5, CSF1, SCN1B, PLPP5, PLCG2, MEIS3, SLC30A4, ERMP1, KLHL24, ING4, YPEL2, LRP10, TAMALIN, PPARGC1A, TNFRSF10B, PIK3IP1, RAB29, HSD11B1L, C1QTNF5,
WIPI1, SYNGR2, TFPI2, PLTP, HTRA1, IGF2R, EPAS1, SLC12A8, ETNK2, CERCAM, PRKAR2A-AS1, CRABP2, LOC100422399, CPEB1, LDAF1, PORCN, DBNDD1, DEDD2, ACVRL1, RAB20, CACHD1, CAMK1G, LAMA3, ALS2CL, NEAT1,
SLC38A2, LRRC56, IL7, ARMCX1, ME1, TMEM140, HAPLN3, EDNRB, CD68, GDPD5, STEAP3, KLF4, ATP8B1-AS1, PJA1, EPB41L1, TCF21, LY6S-AS1, NUMBL, CTSA, HSPA1B, PLIN2, SERPINF1, BDKRB1, ABCC4, INKA2-AS1,
PKD1L2, RIPOR3, IFITM10, CTSO, GABARAP, ADAMTS19, OCEL1, CCR10, NME3, MAP1LC3A, RAB3A, DKK1, PCDH10, SNORA62, GACAT2, RDH10, LTBP3, PNPLA3, LINC00968, PLCD1, TLCD1, ANKRD42, B3GALT4, RASL11A, ABHD4,
CD9, KRTAP1-5, LINC01426, WDR5B-DT, TSPO, FTL, FAM99B, FNBP1L, RN7SL546P, SECTM1, RABGGTA, MGST2, FAM174A, FCMR, SLC2A12, S100A4, PPP3CA-DT, TOM1, ADRA2A, DYRK1B, SLC16A6, RHOB, GSTM2, FKBP1B, MAST3,
SLC4A3, TNXB, TLCD2, KIF17, GALNT15, COXFA4L3, SNORD83A, CCPG1, LINC-PINT, P4HTM, CCN3, MEG9, PTCH1, CTSK, EEPD1, C14orf132, FBXL8, MARCHF2, GDF15, IL15RA, G6PD, MDM2, COL1A2, KLF2, OPLAH,
CFAP263, REEP2, FLYWCH1, BEX4, SLC25A45, VWCE, RRAD, NEIL1, TRADD, MANBA, F10, COX7A1, NTNG2, SMPDL3A, MMP17, SARDH, SNX33, TTC21A, PLEKHA6, GRINA, SLC6A15, TBKBP1, GK, LRP1B, SERPINB10,
AZIN2, DTNA, HERPUD1, PTGER4, AGT, BDKRB2, FDXR, SLC29A2, PPM1N, ATG2A, ACOT1, ABCA1, DOK6, DLL1, LBX2, HOXA6, IGFBP2, FCSK, AGAP11, FSTL3, EDA2R, LINC00632, BATF2, HOXA11-AS, ZBED3,
CYP2S1, FGF7, TPP1, HBP1, PRRT3, MMP15, RASSF2, PHLDB3, DHRS1, EFNA3, PITX1, PSD4, MAP7, TIRAP, SALL2, RNASE4, RAPGEF3, SLC50A1, HSPB2-C11orf52, ACBD4, NORAD, EFNA4, MUC1, TLR3, PLEKHM1,
SGSH, SEMA6C, NAA80, SLC22A4, ZNF804A, GPR173, UAP1L1, JUP, SELENOM, SLC40A1, NDN, LINC01237, NAP1L3, SRXN1, SESN1, IGFBP3, EFNB1, SLC7A7, RNF112, PTGER1, ADCY4, TYSND1, TNFAIP6, PDE8B, ANG,
DNASE2, SULF1, SOCS2, THAP8, NACAD, PLA2G4C, PHF1, PRXL2A, INPP5J, SLC46A1, MIR3189, ELF1, MROH6, SDSL, DDR1, NR0B1, PNMA8B, STAT2, TP53INP1, KDELR3, ATP6V1G2-DDX39B, MFSD6, CCNG2, LOC100134368, ATP6V1G2,
ANGPTL2, STT3A-AS1, ELOVL4, TIGAR, CYB5R1, CCDC9B, ATP7B, AKR1C2, AHR, PDK2, WFDC21P, ANXA4, JMY, NINJ2, NEU1, FLRT2, GDNF, SPARC, GDF5, ST6GALNAC4, IGDCC4, PIR, MIAT, HSPB7, CLU,
TNFRSF10C, MAP3K12, PPIC, SDAD1P1, CEBPB, PSTPIP2, SLC67A1, GBA1, ACP5, BIN1, SMO, SESN2, MEDAG, PLXNB1, NR4A3, GMIP, CDKN1C, TRO, IL17RC, MOV10L1, PDGFRL, ZNF622, NNMT, BMP2, HRH1,
TBC1D17, FAM162A, SLC2A10, ZNF385A, DPP4, SLC6A6, IFI30, RINL, WFS1, TMEM204, SPATA18, RRAGD, TOB1, AOX1, PSORS1C1, GNPDA1, CES2, PNRC1, CSAD, CDK20, RENBP, RPL7AP6, FAM43A, LGALS3BP, TYMP,
MXI1, PGGHG, RGL3, RHBDF2, FAM50B, ROM1, PRKAG1, PCSK5, RAB3IL1, CREBRF, EYA1, GALNS, ATP6V1E1, LINC01305, CELSR1, CACFD1, BBC3, BEX1, POLM, SEMA3B, TBX5, NR2F1, LTBP4, FBLN1, DDAH2,
RPL18P3, AQP11, RAB9A, MMP14, TMEM198B, PPP1R3G, RASD1, CTSD, HYAL3, SPMIP4, PAPPA, HS1BP3, RNF141, IFT20, KCNJ2, TRIM22, KCNAB2, SRGAP3, LTBR, MOSPD3, AIFM3, STAT5A, ENPP5, ZFYVE1, SYPL2,
ADAMTSL4, LRRN3, LURAP1L, RASSF7, COL4A1, ZNF219, FAXDC2, INPP5K, EPHA5, DPP4-DT, TXN, EDIL3, NEURL1, GOLGA4-AS1, FADS3, SNN, KALRN, DNAI3, ADAMTS5, TNFRSF21, SLC2A1-DT, DPY19L3-DT, MAP1A, ELL3, RNA5SP472,
SNORD37, ARSG, SOD3, SQOR, RTL5, HECW2, MTND1P30, NYNRIN, ACSF2, YPEL3, ZSWIM5, PLXNA3, KDSR, NAMPT, DMPK, APH1B, SLC1A1, LTK, DSEL, TRANK1, KIAA0930, MALAT1, SYNGR3, IGFBP6, FAM20A,
CEBPD, EPHX1, BTG2, TRIM34, ORAI3, AMIGO2, RALGDS, MIR4653, LYNX1, ANKRD53, COSMOC, NLRP1, TRIM46, ACOT13, PODNL1, PGPEP1, CRYAB, PLBD2, CES4A, LYRM9, PRRT1, ABCG2, SLC38A7, NUDT14, GSN,
ARMC9, GRAMD4, L1CAM, KYNU, HSBP1L1, NINJ1, RPS27L, MMP11, TCP11L2, SLC41A2, SQSTM1, ZMAT3, TRIB3, B3GNT8, PIP4K2C, SPIRE2, TM7SF2, AGRN, LRATD1, CYSTM1, LPIN3, WDR81, APOBEC3G, RILP, ZNF185,
PDGFA, TSC22D3, CDKN1A, CYFIP2, CBARP, GSTA4, SLC26A11, RHOJ, CFAP251, ACER2, PRCD, RGS2, METTL25, CBR4, KBTBD3, KLHL21, SNORA21, ABCC3, SLC16A4, SLC4A11, PRKAR2B, NUDT7, MAPRE3, ZC3H12A, PELI3,
SEMA6A, LDOC1, GPR162, DCN, MAML3, EDEM2, VIT, PAMR1, CMBL, NR1H3, FBXO44, GSR, BEST1, UCHL1, CITED2, RND3, INKA2, MGST1, PPP1R26-AS1, ABTB1, PITX1-AS1, RAET1G, FABP3, SHC3, CERS4,
ABHD17C, SLC26A10P, IDUA, PHLDA3, CD2BP2-DT, HEBP1, FTH1P2, EOLA1-DT, INPPL1, SPON2, FAM167B, GNG11, DDIT3, PNPLA7, SGK1, ARSA, BNIP3L, UPK2, TMEM68, WBP2, AKR1B1, ATP6V0E1, ARHGEF25, TXNRD1, LRRN4CL,
BPGM, CCDC142, MTURN, ARVCF, MIR4769, CTDP1, IGFBP4, ANXA1, MXRA8, HSPB8, PYGL, LINC01637, ALDH2, GLRX, LAMA1, INSIG1, CTNS, TM6SF2, PRR5, GPRC5A, C1S, EIF4EBP3, SLC44A1, PRDX5, TOB1-AS1,
FBXO32, ACSS2, PTGR1, TACSTD2, CALB2, ALDOC, GASK1B-AS1, PRKCZ, LUM, LYPD1, HDHD3, SLC49A3, RAB33A, DENND6B, CRYZL2P, CREG1, FGD4, WNT9A, DHRS12, PTGES, FZD4, CYP27A1, CD276, LGALS8, CHMP1B,
GPR132, TRPV4, HEXA, KCNK6, ANTXR1, CD248, TP53I3, TMEM179B, BAIAP2, PBXIP1, DRAM1, LOC105378663, PLXNB3, SUSD2, TSPAN10, FGF2, ZDHHC1, ABAT, BTBD19, STAT1, NBDY, SNORD35B, CTSH, RAB6B, NDRG3,
HSPA4L, CNNM1, CLIP3, FMOD, PNPLA2, GASK1B, HDAC5, DHRS7, DGKI, KCND1, ALDH3B1, DGUOK-AS1, MTCO1P40, PRAF2, COMTD1, NDRG4, TRPT1, TCEAL7, CIRSR, CPNE7, NMRAL2P, SNCA, C1QTNF1, NPC1, MYORG,
PSMG3-AS1, EZH1, RTL8C, GM2A, CHCHD10, RTN4RL1, LYPD3, NUPR1, EVA1C, APBB3, HMOX1, CHPF2, PIERCE2, SST, BCL6, PTP4A3, JAG1, PAPSS2, ANKEF1, C1R, FOXQ1, CAPS, SPR, HOOK2, ADIRF,
BMF, RPS9, PLXNB2, CPA4, PROCR, KIFC2, LRRC75B, NETO1, GSPT2, VMAC, LNCTAM34A, NPC2, TIMP4, A4GALT, SERPINH1, PLCD3, ELFN1, TRIB1, DECR2, MCOLN1, RHBDL1, ABCA2, QPRT, SLC22A17, OAF,
GRN, SEMA6D, SLC7A8, HOXA11, ZNF691, PCDH9, VAT1, ABCA7, CSDC2, ZFAND5, MEG3, RNASET2, SLC16A5, PTPRD-AS1, SIDT2, DNASE1L1, CTTNBP2, NIT2, MEGF9, P3H4, POR, MAGEH1, LBH, BDH2, PYCARD,
SLC2A1, EFNB3, GPR137B, TMEM150A, KRT19, CD81, STMN2, TGM2, TCEA3, HSF4, MAGED1, NOL3, ARHGAP8, ACAD11, PLD3, SLC66A3, MST1, PLXDC2, TUBA4A, AVPI1, EPS8L2, DTX4, RETREG2, RSRP1, SYT11,
HAGHL, PDPN, FBXO6, SLC17A5, SRD5A3, HSD3B7, TFAP2A, LINC02491, ZBTB7B, TNFRSF14, SHISA4, PAK3, EME2, KLHDC9, ABCD1, MMP2, ADH5, AGTRAP, HSD17B14, DMKN, KCNN2, RIPK3, PLD1, KCNK1, FN3K,
VIPAS39, HEG1, TRAPPC6A, AHNAK2, IDS, HINT3, BMP4, A1BG-AS1, FCGRT, SAMD9L, CORO6, GCLC, SLC38A4, SLC12A7, ETFDH, VPS9D1, GLMP, LINC01291, PALM3, FBXL2, RUFY3, HOXA3, AFAP1L2, EPHB3, SCG5,
NYAP1, GPX3, LINC00106, CEND1, NCKAP5, ULK1, PIGH, MANSC1, AKR1C1, CFB, FAIM2, WASH2P, MAGED4, SLC25A23, MR1, RILPL2, TNFAIP1

Down-regulated or lower (1183):
ZNF300, H2BC4, POLN, KIF24, ZNF680, ZNF799, PKN3, NUP155, H2AC13, GATB, CDH18, PTPDC1, FIGNL1, LRP6, MOSPD1, ARHGEF39, RMI2, HROB, C4orf46, POC1B-GALNT4, TRUB1, SIMC1, RPL39L, POLA2, TNIP1,
MAST2, PLK1, CEP44, CUL4A, ZNF90, H1-5, BMPER, LMNB1-DT, MTBP, CDCA7L, ATP2A1-AS1, MFSD2A, ADAMTS6, CCSAP, PARP2, BIRC5, BRIP1, PLK4, PTPN11, TUBB, ERVK3-1, POLE3, CNTROB, WWC1, CCDC137,
RGS5, ZNF628, KIF15, SLC29A1, CENPS-CORT, UGP2, S100PBP, TSPAN14, CCDC15, PHF6, JADE1, CTDP1-DT, SORL1, RBBP7, FOXRED1, TIMM10, RPA2, MGME1, SPIN4, PAICS, PHF19, GASK1A, CEP97, DNAJB5, CDC25C,
NEK3, BCL2L12, INVS, IL4I1, PKP4, SHCBP1, RANBP3, RBL1, GAS2L3, NCAPG2, CHRNA5, DLGAP5, MPHOSPH9, DONSON, WDR76, ZNF92, AKAP7, ZCCHC4, ARL6IP1, PTPRJ, TEDC2, TBL1X, H2AZ1, RHNO1, NRGN,
MIR199A2, C9orf40, SND1, USP54, ZNF267, H2AC6, RBM15, C12orf75-AS1, STAMBPL1, PXMP2, KIFC1, POLE, REV1, NR2C2AP, SGO2, COQ3, SCOC-AS1, PREX1, SMC1A, MIR933, HNRNPDL, XRCC2, PA2G4, ZNF430, BRMS1L,
B3GALT9, ECHDC3, CIT, C1orf174, TMSB15A, RAB27A, MTG1, TMC7, BUD13, TTTY14, CARD10, SMC4, HAUS6, CCDC138, TUBB4B, SON, BRCA1, CDCA7, DEPDC5, PANK2, ELP2, MCM2, MIIP, RBMX, BARD1,
CDCA5, CKS2, NUP58, ME2, LMNB2, GEMIN4, MELK, TCHP, TENT4A, ZFHX3-AS1, DDX39A, UNG, TOMM40, TFG, EVI5, CDKN2C, POLE2, SMC3, RTN4IP1, CEP76, RAN, EEF1AKMT2, KIFAP3, BCL2, DKC1,
STIP1, SENP7, PPIH, CKS1B, MIR3143, MAD2L1, VRK1, SACK1D, C12orf75, TIMM21, NOC4L, RNASEH2C, TACC3, SPDL1, HAUS8, RAPH1, GRAMD1C, WDCP, PHF7, CEP70, KNSTRN, APBB2, C16orf95-DT, ZNF684, WBP11,
LRRCC1, CMAHP, EBNA1BP2, EXOSC2, HMGB1, IPO11-LRRC70, PINX1, EMC9, RAD21, HAT1, RBBP8, CKAP2, ZNF473, DSN1, POLR3G, RFC4, RAD54L, IFT56, TXNDC16, WRAP53, POLR2D, LOXL1-AS1, STARD8, OAS3, SMS,
ANKRD36B, CDC20, HIP1, SPAG5, ERRFI1, TCF20, FN3KRP, WDR53, TUBA1B, ZNF609, IFRD2, ZIK1, KRABD1, DCAF15, NUDT15, SLC36A4, SPA17, KIF2C, TBC1D31, CILK1, CCDC77, TRIM59-IFT80, SMC6, TRAF2, REEP4,
DBF4, GMPS, ARMH3, DNAJC24, NOP9, SSRP1, PRIMPOL, RTEL1-TNFRSF6B, H3C12, DIAPH3, TASP1, UCP2, CLSPN, XRCC1, GEMIN6, BUB3, SIAH1, THOP1, KYAT1, C1orf159, DBF4B, HES4, HMGXB4, RTTN, NBEAL1,
CCDC150, DHRS13, SLC25A5, CKAP2L, DEPDC1, NUDCD1, SPHKAP, MCM5, C16orf95, CCDC171, ADRA1D, CXCL1, DEK, KIF20B, ZNF530, ZNF232-AS1, BRCA2, RIBC2, KIF23, MIR924HG, POLR3K, KIF18B, CDC6, EIF2B3, KLF10,
NUDCD2, PASK, HMGB3P6, NUP160, CASP2, GPSM2, HMGB1P5, OBI1, A2M, MCMBP, ARHGEF6, ZYG11A, BORA, KNTC1, IFT43, RAD51C, ARHGAP33, SPATS2, CKLF, CENPV, CHAF1A, POLA1, MTHFD1, ZNF431, MCM3,
CENPI, HAUS4, RASAL2, PPP2R5D, ZNF474, NUP88, DNA2, TIPIN, DNAAF5, SAAL1, ALG10, WLS, H3C15, BRME1, EXO1, CDCA2, WDHD1, SCLT1, DOCK2, AFG3L1P, RMI1, CEP78, ZNF37A, TLNRD1, KAT2B,
NRM, NUP93, PITPNC1, AHCTF1, CPNE2, HNRNPR, LYRM7, SNHG1, TIFA, LIN54, MIR4479, ATRIP-TREX1, MIS12, HIRIP3, C3orf70, GLYATL2, SMTN, FAR1, CEP295, CTPS1, LSM5, PABIR2, FGF1, ZNF714, SAPCD2,
LRR1, SKA2, RANBP17, LINC01572, RAD51B, SOX11, REL, PTPRG-AS1, HIBCH, CDC25A, SAE1, POLQ, DDX21, DHX29, MAPRE1, TPX2, MRTO4, ERLIN1, USP1, NEIL3, TDRD3, ITGB1BP1, NTMT1, ING2, BNC1,
ARRDC4, PRPS1, RASA1, CBX5, SGO1, FAM111B, PKMYT1, HYLS1, GCSH, BLM, AADAT, SLC37A4, VTA1, HNRNPD, TMPO-AS1, TRMT6, BTBD7, DDX10, ESPL1, ACTL6A, KIF4A, CACYBP, SLC12A2, LIG1, ZNF638,
EHD4, OIP5, PSMD11, TMEM97, INTS7, SMC5, TTC7B, DNMT1, ARSJ, CDCA8, SPATA33, SLC25A40, CKLF-CMTM1, NCAPD2, LIPE, NUDT21, TICRR, DYNC2H1, SUV39H2, KCNK2, PGAM5, ZNF718, GCNT1, NUSAP1, LYAR,
TIPE1, FANCA, STRIP2, FAM111A, FAM110A, MTFR2, BUB1B, DNAH6, FAM149A, EPB41L3, ERFE, EIF2S1, AVEN, SPRY4, MCM4, CPAP, EZH2, EME1, YEATS4, RPA3, HAUS5, CENPE, WDR62, NSRP1, SBDSP1,
RAD18, CYCS, ZNF487, ANKMY1, SAMD4B, SOX7, CRACR2A, AURKB, CENPM, WDR90, BUB1, ATAD5, KIF4B, BORCS5, SLF1, HS2ST1, TRIM55, TMEM201, FBL, ITGA6, SPC24, ZFP69B, NEMP1, ITGB3BP, CCDC152,
SPG11, IQCH, TRIM16L, PRPF4, ARHGAP11A, CIP2A, H1-1, REXO5, VPS13D, ANKRD36C, BCL2L1, SLCO4A1, SNCAIP, SLC35F2, MSH2, AIG1, HPRT1, ATAD1, RRM1, FIRRM, CLEC16A, NDOR1, RGMB, NEDD9, CEP128,
PCED1B, CCNB2, DCK, TRMT11, B3GALNT1, H1-3, EXTL2, SLIT2, LSM2, C1GALT1, MIS18BP1, NUP50, GOLIM4, CTNND1, FILIP1, BTG3, MTF2, ZNF135, ZNF782, TDP1, TSEN2, TFCP2, STRN4, TGIF2-RAB5IF, PKIG,
SNTB2, CEP57, LMNB1, DUT, RFC2, PRIM1, TCOF1, ACTR5, PPAT, JADE3, CSE1L, RAD54B, SLBP, MANCR, EPG5, ODF2, TEDC1, H2BC5, H2BC15, GNA12, RFC3, QTMAN, RPL7L1, JMJD1C, CEP112,
KIF22, DCTPP1, UCHL5, H4C16, MYEF2, RAB11FIP2, RTKN2, DDIAS, SLC31A1, H2BC18, MIR17HG, LIN9, HMGB2, ZNF551, ST3GAL1, UBR7, EXOSC3, KTN1, TUBG1, BCCIP, NCAPD3, MCM8, DCLRE1A, CCDC61, MICAL3,
POP7, CSPP1, NASP, ZNF565, CHAC2, NDC80, CSNK2B, MXD3, MIPOL1, KIF14, DMC1, BOLA3, SASS6, AP3M2, FOXM1, KMT5A, RACGAP1, GPN3, NOD1, TOPBP1, GALNT10, PHLPP2, FMR1, ATE1, TMPO,
THAP10, POLD3, FAM20B, MIPEP, MSH6, TTK, GINS1, TOMM5, BMPR1A, DTD1, UPF3B, CCP110, ARHGAP32, SKA3, H2BC13, HMGN2, TBCK, CCDC18, SUV39H1, CHST11, ZNRF3, KPNB1, SLC43A3, HSPD1, H2AZ2,
VPS26A, USP13, KIF20A, UMAD1, CTDSPL2, ZNF367, ZNF43, TUBD1, VEPH1, RAD51AP1, INO80D, LINC00472, EMP2, CCNA2, CGAS, BRD7, DHODH, FARS2, MET, CNTLN, CHEK1, H2AC21, NOL10, BATF3, TYMS,
CENPO, NCAM1, ST7-AS1, TTF2, CCHCR1, ARHGDIB, ACBD7, FANCG, MYB, NCKAP1, TK1, E2F2, PRC1, HNRNPAB, CENPS, CCDC167, NHEJ1, UTP4, ZNF141, CENPP, PDSS1, CHD1L, H2AC11, CPED1, DIS3L,
CMC2, FBXO45, VPS13B, MACROH2A2, GEN1, OSBPL6, GSTCD, TCP11L1, SERINC5, NUP85, LARS2, IMMP1L, PSMC3IP, STIL, PPFIBP1, CDC45, CEP72, PER3, EID3, NETO2, UTP15, BMAL2, CEP83, CENPQ, IQCC,
PPID, NTF3, CMSS1, ANAPC4, PAQR3, TIMELESS, ILF2, NUP107, PIMREG, KPNA3, IQGAP3, KHDRBS3, PMAIP1, KIAA0586, H2BC26, MRE11, SMAP1, PUS7, LOC124902718, NEK2, AGFG2, PXMP4, EED, C18orf54, TJP2,
KCNG1, CHTF18, OTUD4, PDS5B, CCNF, DEPDC1B, EGR1, NUP43, KICS2, METTL1, TRIM59, STMN1, KPNA2, CD274, FANCB, NLGN4Y, MCM10, HPS5, H1-2, ECT2, GGCT, OTUD6B, ATAD2, PARPBP, RASGRP3,
COPG2, ZBTB18, ZNF670-ZNF695, TMEM161B, FUS, MSRB3, MNS1, PGM5, C10orf88B, SYNE2, DCLRE1B, PAQR4, POFUT3, THOC3, SAXO6, MIS18A, LSM6, TLE1, RANBP1, H2BC12L, HPF1, CBX1, DHFR, ZGRF1, HS3ST3A1,
MYO10, RAD51, URI1, WDPCP, CDT1, SLC35D4, ZNF107, NOB1, CAMK4, PCNX2, CENPH, NUP35, CEP63, MCM6, MGLL, ANLN, L2HGDH, CDK6, SMCHD1, DHTKD1, SOS2, INTS3, FEN1, ADAMTS4, ARHGAP19-SLIT1,
ARHGAP24, AURKA, PKIA, ETS1, MIR155HG, G2E3, FMNL3, NOP58, C21orf58, FAM156B, ZNF273, MIR31HG, ANKRD44, NUCKS1, ANO6, ZNF274, TOP2A, INCENP, ARHGAP19, VRK2, SENP1, FAM161A, GPATCH11, SRFBP1, ADNP2,
CLTCL1, SNRPG, ZNF567, SRRM1, MPP2, KIF11, LBR, TPRKB, PAXX, PBK, PARP1, DNAJC9, NONO, RFWD3, ZNF184, MAD2L2, CDCP1, H2AC25, LRRC40, HIBADH, POC1A, RESF1, SVIP, HAUS3, KIF18A,
IQCB1, SLC19A1, RNASEH2A, TMEM200B, CCDC34, MYCBP, HLTF, FARSB, SETD3, RNF121, ZNF85, ZNF486, SPC25, HAUS2, ABHD2, TOR1B, RRM2, CDC7, NSD2, ATR, H1-4, H2BC12, CLN6, EFCAB11, FANCI,
LOC100288637, KHDC1, PCNA, CHAF1B, NET1, LOC105376156, AUNIP, PTTG1, CLDN1, POC5, VTI1A, N4BP2, ZNF649, CDK2, CENPF, HOXC-AS2, SUPT16H, ABHD6, CENPW, NEMP2, ORC6, CFAP299, ZWILCH, APOBEC3B, CEP55,
MAP3K20, TRAIP, DEPDC4, RNF182, FANCD2, RANGAP1, CHD6, NDC1, NUP62, VCF2, LRRC49, CDK5RAP1, ZNF536, TRIP13, TCF19, MAK16, GEMIN5, MED30, HADH, POLR1E, PIGN, SNIP1, RELT, ZNF850, ANAPC1,
C2orf69, ANKRD36, ZNF614, SEPHS1, GEMIN2, FAAP24, NEURL1B, NUP205, CENPL, GINS2, H3C4, MAP7D3, LOC105377623, F2RL1, FOSL1, CASP8AP2, TELO2, QTRT2, HMMR, H2BP1, TPST1, NCAPH, FAXC, ERI1, FXN,
ZNF681, RECQL4, KIF3A, SMYD4, ZNF443, AGPAT5, AR, FBXO43, ZNF200, RNF138, MKI67, CENPK, H2AC7, CEP57L1, ZNF876P, GRWD1, ZRANB3, CWF19L1, HPS4, ZNF492, HMGB3, AGTPBP1, HIVEP3, TONSL, MND1,
CNTRL, PSRC1, SLC39A3, SH3RF3, MTMR6, CASK, GIHCG, CENPU, NEDD1, NRDE2, ZNF738, EXOSC8, GMNN, NT5DC4, ZNF724, UBE2C, PRADC1, PITPNA, FKBP5, ALMS1, UAP1, TMEM209, KDM2B, TTLL4, UBE2S,
ZNF695, DNAJC9-AS1, PNN, TENT5B, MBOAT1, DUS3L, NAP1L4, SKP2, GCLM, DLEU2, DDX11-AS1, ACD, MYH10, TAOK3, IGFLR1, ZNF100, GINS4, SNRPD1, DTL, LINC00327, GALNT2, NIF3L1, USP37, C5, PI4KA,
PRR11, ADAMTSL1, RFC5, NUP54, EFCAB13, FBXO5, THRB, UQCC2, DEF6, ZNF730, ATL2, DPH5-DT, NTAQ1, ALYREF, CNN1, XTBD1, CDCA3, RAB8A, CDK1, DDX51, DSCC1, TMEM54, POGLUT3, TMEM107, MMS22L,
JPT2, EXOSC9, ERCC6L, MYBL1, KIAA1549, E2F7, GINS3, CENPN, ZNF519, XRCC3, CXCL8, NMD3, KNL1, SRSF3, GTSE1, NR2C2, MCM7, MB21D2, C19orf48P, H4C11, E2F8, CTCF, TOE1, UBL7-DT, PTPN4,
CWF19L2, ZNF93, MICU1, TGIF2, DPF3, ENPP1, ARL6IP6, CDKN2D, INIP, RNGTT, DDX11, ZWINT, NCAPG, ST7-OT4, UBE2T, LINC00517, NSMCE4A, VAT1L, SP4, CDK11B, H4C8, SAP130, ATG10, TEX30, MZT1,
CCNE2, ANP32E, DDX27, RPA1, SMC2, CEP152, PNPT1, INSYN2B, FBF1, E2F1, H2BC11, TROAP, CEP135, ATP8B3, PIGBOS1, SKA1, ST7-OT3, RAD9A, COQ6, ASPM, HELLS, ENOX2, SFMBT1, H4C3, ZNF710,
ATF2, MPP4, MYBL2, MDM4, SHMT1, CCNB1, CDKN3, H2AC20, SEPTIN7P2, SAMD1, LRCH1, PFAS, HJURP, EPB41L2, H2BC21, ELOVL2, ORC1, PCLAF, CEP85, NUF2, ZNF726, LAS1L, ASF1B, TTI1, TRAF3,
APOLD1, SDHAF3, MDC1, MELTF-AS1, CENPC, MARCHF4, TMEM106C, CD58

Set: RP11-139H15.1-ASO_G0225973_10-DEGs
